salivary gland adenoid cystic carcinoma DOID-4866 human GSE36820 sample 511
Homo sapiens, Enrichr library Disease Perturbations from GEO

Study: GSE36820
Set type: genes differentially expressed in disease samples or models against controls
Resource: http://www.ncbi.nlm.nih.gov/geo/

Up-regulated or higher (351):
ACTA2, ACTB, ACTG1, ACTG2, ACTN1, ACTN4, AKR1C2, AKR1C3, ALDH9A1, ALDOA, ANP32B, ANXA2, ANXA8, AP2M1, APCDD1, APEX1, APP, ARPC2, BAMBI, BANF1, BASP1, BCL11A, BEX3, BSG, BZW2,
C12orf57, CAPNS1, CAV1, CAVIN1, CBX1, CCNB1IP1, CCND1, CCT2, CCT3, CD63, CD81, CDC42EP3, CDK2AP1, CDK4, CEBPB, CFL1, CKS1B, CKS2, COL11A1, COL1A2, COL27A1, COL4A1, COL4A2, COL9A1, COL9A3,
COLEC12, CRABP2, CSRP2, CTBP2, CTNNAL1, CYFIP1, DCAF6, DDIT4, DDR1, DDX39A, DDX39B, DEK, DSP, DYNLL1, DYNLT1, EDIL3, EEF1A1, EEF1A1P9, EEF1B2, EEF1G, EEF2, EFHD1, EIF3CL, EIF3L, EIF4A1,
EN1, ENO1, EPCAM, EPHB3, ERH, FABP7, FAT1, FAU, FBL, FLNA, FTH1P5, FTL, FZD7, GABRP, GAPDH, GAS5, GAS6, GGCT, GGH, GSTP1, H1-0, H19, H2AZ1, H3P6, H4C3,
HBE1, HIF1A, HK1, HMGB1, HMGB2, HMGN1, HMGN2, HMGN3, HNRNPA1, HNRNPA1P10, HNRNPA3, HNRNPAB, HNRNPK, HSP90AB1, HSPA1A, HTRA1, IGF2, IGFBP2, ILF2, IMPDH2, INHBB, IRS2, IRX3, JAG1, KPNA2,
KRT14, KRT15, KRT17, KRT19, KRT5, KRT6B, LAMB1, LAPTM4B, LAPTM5, LDHA, LDHB, LGR6, LINC01139, LOC100505584, LOC100507625, LOC728825, LRRC8D, LSM7, MAEA, MAGED1, MARCKS, MARCKSL1, MATN2, MEST, MFAP2,
MGST1, MIA, MIF, MIMS2, MIR1244-3, MRFAP1, MT-ATP6, MT-CO1, MT-CO2, MT-ND2, MT-ND3, MT-ND4, MT1E, MT1F, MT1G, MT1H, MT1HL1, MT1X, MT2A, MTHFD2, MYADM, MYB, MYL9, NACA, NACA4P,
NBPF10, NBPF11, NBPF15, NDUFS5, NETO2, NHP2, NME1-NME2, NONO, NOP53, NOTCH1, NPM1, NPNT, NREP, NXN, ODC1, OVOS2P, PACSIN2, PAPSS1, PCNA, PDZK1, PEG3, PFN1, PGAM1, PGRMC1, PHB2,
PKD1P1, PKM, PLAT, PLOD1, PLS3, PNMA8A, PPA1, PPIA, PRELP, PRNP, PSAP, PTMA, PTMAP5, PTTG1, PTTG1IP, PUF60, PXDN, PYGB, RACK1, RAN, RASA1, RCC2, RFLNA, RPL10A, RPL12,
RPL13, RPL13A, RPL13AP6, RPL14, RPL18, RPL18AP3, RPL19, RPL21, RPL22, RPL26, RPL27, RPL27A, RPL28, RPL29, RPL3, RPL30, RPL32, RPL34, RPL35, RPL36, RPL36A, RPL37A, RPL38, RPL39, RPL4,
RPL41, RPL5, RPL7A, RPL7L1, RPL8, RPLP0, RPLP0P6, RPLP1, RPLP2, RPN2, RPS11, RPS12, RPS13, RPS14P3, RPS15, RPS16, RPS17, RPS18, RPS19, RPS2, RPS20, RPS23, RPS24, RPS26, RPS27,
RPS28, RPS29, RPS3, RPS3A, RPS4X, RPS5, RPS6, RPS7, RPS8, RPSA, RTRAF, S100A10, SAT1, SCRG1, SDC1, SERPINA3, SERPINB6, SERPINE2, SERPINF1, SERPINH1, SET, SHC4, SIX3, SLC25A3, SLC25A6,
SNAI2, SNHG1, SNHG32, SNHG6, SNRPB, SNRPD2, SOX4, SOX8, SPARC, SRP9, STAT3, STK26, SUMO2, TAGLN, TAX1BP3, TCEAL9, TCF7L2, TGFBR3, TIMP2, TM4SF1, TMA7, TMEM100, TMSB10, TMSB15A, TPI1,
TRIM28, TRIM29, TUBA1A, TUBA1B, TUBA1C, TUBB, TUBB4B, UBA52, UBC, UBE2E3, UQCRC1, VCAN, VEGFA, VGLL4, VIM, VTCN1, WDR82, XIST, YBX1, YWHAB, YWHAG, YWHAQ, ZFAS1, ZNF286B, ZNF469,
ZWINT

Down-regulated or lower (249):
PRH1, TOMM7, GPCPD1, TCN1, TPD52, PRR4, SCGB3A1, TCIM, DNASE2B, FXYD2, RNF128, ELF5, ITGAV, TMEM50A, RIN2, B2M, NUPR1, TMEM59, ETV1, CRISP3, TSPAN8, SLPI, PRKACB, SERP1, EGR1,
CCN2, FMO2, CD9, MUC7, COL15A1, HTN1, IFI44L, TMBIM4, IQGAP1, GGTA1P, SH3BGRL2, CA2, HBB, IGLV1-36, NDFIP1, CLDN10, TMED10, DNER, SAA2, UQCRB, UAP1, AMY1A, ADD3, PPP1CB, SLC16A14,
EHF, OAT, IBTK, ARF4, GNE, MAOA, DEPTOR, PCYOX1, NUCB2, AZGP1, SLC31A2, ANXA3, TMED2, BLM, RSRP1, TENT5A, RRAGD, TESC, HLA-DRB1, TMEM213, SMR3A, CCL28, MUCL1, CXCL12, CCN1,
LYZ, CST4, LAMP2, HERPUD1, NFKBIZ, BPIFA4P, SPCS2P4, HBA1, MEIS2, DEFB1, PAM, GNAS, TM9SF2, TMSB4X, KLK1, CYAT1, PRB1, NIBAN1, ADIRF, RNF13, MFSD1, MYBPC1, BPIFA2, NDUFA1, IQGAP2,
CMPK1, TPD52L1, NEAT1, REEP5, PFDN5, PRB4, SSR3, ZG16B, KLK11, HTN3, SLC40A1, CEACAM6, ALDH1A1, SSR4, NAMPT, GMDS, P4HB, FAM3B, ZFP36, SELENOP, SERPINB1, JCHAIN, DMBT1, ATP6V0A4, C3,
TRAM1, DUSP6, HEXB, IGLV2-23, PRH2, CST2, ATP1A1, RPS4Y1, TMBIM6, RASSF3, IGK, SLC26A9, CD14, CST1, C5orf46, IGKV1OR2-108, DCN, SEC62, CD55, CA6, ODAM, TMEM47, FDCSP, IGKV4-1, SLC12A2,
NXPE4, LTF, MALAT1, DNAJC1, HLA-DRB3, STATH, TNFSF10, KRT23, IGLJ3, ISG15, EPRS1, XBP1, C6orf58, SEC11C, PIP, IGHG2, FOXQ1, OPRPN, CST3, PHLDA1, MUC15, MMADHC, RASD1, CD164, ARFGAP3,
PIK3AP1, ATP1B1, SARAF, PRB3, LOC100506966, ANXA1, FABP4, FOXC1, AQP3, SMCO4, ELL2, FOS, IGKC, STK39, DPP4, TXNDC5, TSPAN13, LPO, PDZK1IP1, CSN3, CADPS2, RPL36AL, PARK7, MUC19, LOC652493,
HLA-DRA, PLPP3, NME7, SFRP1, SMR3B, TPT1, NDRG2, WFDC2, CTSL, MANSC1, ACSL1, TSPAN6, DSTN, FAM3D, TMEM181, IFI27, CST5, MLPH, COX7A2, ARL4A, SDCBP, IL6ST, RGS2, TFCP2L1, NOSTRIN,
MGP, CD46, JTB, ARL6IP5, COXFA4, PDCD4, UQCRQ, GABARAPL1, ABLIM1, ITM2B, FAM107B, MLIP, SELENOS, IGLL3P, TXNIP, PIGR, PJA2, LIMCH1, COX7C, ATP5MK, DUSP1, RPS27L, SPARCL1, ELAPOR1
